Organism: Homo sapiens
Source: Enrichr library LINCS L1000 Chem Pert
Set type: genes differentially expressed after treatment with a drug or compound
Resource: https://clue.io/

Up-regulated or higher (20):
ADH5, ARHGAP28, BATF, BNIP3, C5, CA12, CACYBP, CD55, CLPX, DLGAP4, DSG2, EP400, HAB1, HUS1, ITGBL1, KIAA0509, NOTCH1, ZNF783, ZNF787, ZNHIT2

Down-regulated or lower (4):
CHD8 E2F1 NOL3 SNHG32

Gene list: CPC012 HT29 6H-BRD-K21165668-10.0
